Bisoprolol
Homo sapiens, Enrichr library LINCS L1000 Chem Pert Consensus Sigs

Set type: genes differentially expressed after treatment with a drug or compound
Resource: https://maayanlab.cloud/sigcom-lincs/#/Download

Up-regulated or higher (247):
A2M, ABHD3, ACKR1, ACOT9, ACSL3, ACTG2, ACTN1, ADAM9, ADM, AGT, AK4, AKAP12, AKR1B10, ALDH1A3, ALDOC, ANXA1, APOC1, APOH, APOO, ATAD2, BAG2, BAMBI, BANF1, BIK, C1R,
C1S, C3, CAMK2N1, CAPZB, CARMIL1, CCDC47, CCDC86, CCNF, CD3E, CD52, CD59, CD8A, CD9, CD99, CDCA4, CEP70, CETN2, CHCHD7, CHI3L2, CHN1, CHPT1, CIB1, CNR1, COL5A2, COQ8A,
CP, CRK, CSRP1, CSRP2, CTNNB1, CTTN, CXCL13, CXCL5, CYB5B, CYBA, CYP1B1, DBI, DEFB1, DGKZ, DHCR7, DHRS3, DLST, DNAJC12, DOCK4, DPM1, E2F2, EIF5A, ENO2, ENO3, ERAP2,
ESD, EVL, EXOSC4, FAR2, FEZ1, FGFR4, FKBP10, FKBP11, FXYD3, FXYD5, GALNT1, GANAB, GAP43, GCA, GFAP, GLUL, GMDS, GNG11, GPM6B, GPX2, GRIA1, GSTZ1, GYG1, HAMP, HAT1,
HIGD1A, HMGA1, HPRT1, HSP90AA1, HSPA14, HSPH1, ICAM3, IDH2, IDI1, IGFBP2, IKBKE, IL13RA2, IL1B, IL1RN, IL2RG, IL6ST, IL7R, ITGAV, JAKMIP2, JCHAIN, JMJD6, KRT13, KRT19, KRT5, LAMP3,
LCK, LMO4, LTB, LTBP1, LYZ, LZTFL1, MAN1C1, MARCKSL1, MDK, METRN, MICB, MLF1, MLLT11, MMD, MMP1, MMP10, MMP12, MMP3, MMP9, MSMO1, MT1F, MT1HL1, MT1X, MYBPC1, NDRG2,
NEBL, NFIB, NKX3-1, NR1H3, NRN1, P4HA1, PADI2, PALLD, PBK, PCP4, PDE8B, PDIA3, PEA15, PFN2, PI3, PIR, PKIA, PLAUR, PLEKHB1, PLGRKT, PLOD2, PLTP, POLG2, POU2AF1, PPIF,
PPP1R3C, PRKACB, PRKCA, PRKCH, PRPS2, PRSS21, PSMB4, PSMG1, PTGDS, PTK7, QDPR, RAB13, RAB5C, RAD23B, RARRES1, RHCG, RNASET2, RNF167, RPS26, S100A10, S100A2, S100A7, SASH3, SCML1, SDF2L1,
SEL1L3, SERPINA3, SERPINB1, SH3TC1, SKAP2, SKP1, SLC12A2, SLC25A14, SLC2A5, SLC39A4, SLC75A1, SLN, SMAGP, SNCA, SORBS1, SORL1, SOX9, SPAG4, SPOCK2, SPRR3, SRC, SSBP2, STC1, STEAP1, STEAP3,
STK26, SUB1, SYNM, TAGLN2, TF, TFRC, TMEM38B, TMEM47, TMOD1, TPM2, TRAPPC3, TSPO, TUBB2A, TUBB6, TWF1, UAP1, UCHL1, UNC119B, VRK1, VWF, WWTR1, ZBTB18

Down-regulated or lower (249):
ADAMTS5, ADCY9, ADGRL2, AHNAK, AKR1C1, AKR7A2, ALDH3A2, AMOTL2, ANKRD11, AOX1, APBB2, APOD, APOLD1, ARHGEF7, ARNT2, ASS1, ASXL2, ATXN7, AZGP1, BCAR3, BDNF, BMP2, BTBD3, CALCA, CALML5,
CAPN2, CASP1, CASP10, CCND2, CCNL1, CCR2, CD1D, CD36, CD55, CD58, CDC42EP3, CDKN1B, CELF2, CELSR1, CES3, CGA, CHP2, CIAO3, COL16A1, COL4A3, COL9A3, COMP, CPB1, CREB1, CREBBP,
CRIP1, CST1, CTH, CXCL14, CXCL2, CYBRD1, DAAM1, DAPK1, DCLK1, DDX17, DEGS1, DENND1B, DHRS2, DKK2, DLC1, DMD, DNAJA3, DNAJB14, DPP4, DSC1, DSG1, DSP, DTX4, DUSP1, DYNC1H1,
ECI1, EDIL3, EGR1, EGR2, EGR3, EIF4H, ELOVL4, EMX2, EPHX1, EPN2, EPS8L2, EXPH5, EXT1, FBN1, FGL2, FLG, FLRT3, FMOD, FOSB, FRY, GAB2, GNAI1, GOLGA8H, GPER1, HBB,
HLA-DQB1, IARS2, IL6, IRF8, IRS1, IRS2, ISLR, IST1, ITGAM, ITIH5, KAT2A, KAZN, KCNK3, KLF4, KLK5, KLK7, KRT1, KRT2, KRT7, LAMP5, LCE2B, LGALS2, LGALS3BP, LGR4, LY6E,
MAGEA1, MAP4K5, MAP7, MAST4, MATN2, MEST, MFAP5, MGRN1, MLPH, MSANTD2, MSLN, NAV2, NCOA2, NEFH, NEFM, NID2, NNMT, NOP53, NOTCH1, NOTCH2, NOTCH2NLA, NPIPB3, NPY1R, NR2F6, NR4A2,
NRIP1, NUSAP1, NVL, OPHN1, OPN3, ORC1, OSBPL10, P2RY14, P3H2, PAFAH1B1, PCK1, PCLAF, PCNA, PCSK5, PDZK1, PDZK1IP1, PELI1, PGAM1, PHIP, PIEZO2, PIK3C2B, PLAT, PLCL1, POLR3E, PON3,
POSTN, PPFIBP1, PPL, PTEN, PTGER3, PTGER4, PTPRG, PTPRN2, PUF60, PXDN, RABEP2, RAPGEF3, RASSF4, RBM6, RET, RETREG2, RGS16, RNF24, RNH1, ROR1, RPS4Y1, RRAD, RRAGC, RTN2, RUFY1,
RXRA, RYBP, SCD5, SCGB1D2, SCGB2A1, SCGB2A2, SCRIB, SECISBP2L, SEMA6A, SERPINA1, SERPINB4, SETD5, SFRP1, SGK1, SIDT2, SLC2A3, SLC34A2, SLC39A6, SLC4A4, SLIT2, SNAI2, SOS1, SOX11, SPRY1, SQSTM1,
STIMATE, STK10, STUB1, TAGLN, TCTA, TENM3, TFF1, TGFBR3, TIMM17B, TIMP3, TIPARP, TLE4, TMPRSS3, TNMD, TP53I3, TRIM8, TYMS, UBR4, USP3, VCAM1, VPS35L, WDR26, WDR6, WNK1
